Organism: Homo sapiens
Source: Harmonizome dataset Carcinogenome Chemical Perturbation Carcinogenicity Signatures
Set type: small molecule perturbation
Association: gene-small molecule perturbation associations by differential expression of gene following small molecule perturbation
Measurement: gene expression by L1000 assay

Increased expression (27):
- BAMBI (BMP and activin membrane bound inhibitor)
- CASP2 (caspase 2)
- STAP2 (signal transducing adaptor family member 2)
- CARMIL1 (capping protein regulator and myosin 1 linker 1)
- ABCC5 (ATP binding cassette subfamily C member 5)
- INTS3 (integrator complex subunit 3)
- CHMP6 (charged multivesicular body protein 6)
- UBQLN2 (ubiquilin 2)
- E2F2 (E2F transcription factor 2)
- PPARG (peroxisome proliferator activated receptor gamma)
- NUDT9 (nudix hydrolase 9)
- SATB1 (SATB homeobox 1)
- MAP7 (microtubule associated protein 7)
- MICALL1 (MICAL like 1)
- CXCL2 (C-X-C motif chemokine ligand 2)
- CHN1 (chimerin 1)
- ANO10 (anoctamin 10)
- CYCS (cytochrome c, somatic)
- GPER1 (G protein-coupled estrogen receptor 1)
- MKNK1 (MAPK interacting serine/threonine kinase 1)
- RAB21 (RAB21, member RAS oncogene family)
- FZD7 (frizzled class receptor 7)
- SLC27A3 (solute carrier family 27 member 3)
- MCUR1 (mitochondrial calcium uniporter regulator 1)
- HLA-DMA (major histocompatibility complex, class II, DM alpha)
- PITX2 (paired like homeodomain 2)
- BAX (BCL2 associated X, apoptosis regulator)

Decreased expression (26):
CCNB2, MRPS2, ZNF586, HMGCS1, CD320, ZDHHC6, KDM3A, ZW10, DNTTIP2, DNAJA3, SLC35F2, CDC20, MAPK13, RGS2, DDX3Y, CNDP2, YTHDF1, VDAC1, IFRD2, DHRS7, GNAS, CDKN1B, IARS2, MST1R, PPOX,
POLR2M

Set: CRCGN010_HEPG2_24H:I18
fenthion 0.67 um perturbation at 24 h in HEPG2 (Carcinogenome)
